PMID:20976225, PMID:19228925] B Cell-Specific Genes PMID15789058,
Mus musculus, Enrichr library HDSigDB Mouse 2021

Study: PMID:20976225, PMID:19228925, PMID:15789058
Set type: gene signatures collected for Huntington's disease research
Resource: https://www.hdinhd.org/

Genes (202):
Abcb4, Acbd3, Adam28, Adk, Aff3, Aim2, Alg5, Ampd1, Arhgap17, Arhgap24, Bach2, Bank1, Bcl11a, Bend5, Blk, Blnk, Bmp8a, Btg4, Btla, Camk1g, Ccdc191, Ccr6, Cd19, Cd200, Cd22,
Cd37, Cd40, Cd72, Cd79a, Cd79b, Cd83, Cd86, Cdca7l, Cdhr3, Cdk14, Cnfn, Cntnap2, Cobll1, Col4a4, Cpne5, Cr2, Csnk1g3, Cxcr5, Cyb561a3, Dbndd1, Ddost, Dennd5b, Derl3, Dnase1l3, Dus2,
E2f5, Eaf2, Ebf1, Ebf3, Ebi3, Edem2, Eif2ak3, Ell2, Ell3, Eme1, Ern1, Ezr, Fam167a, Fam3c, Fbh1, Fcgr2b, Fcmr, Fcrl1, Fcrl5, Fcrla, Fkbp11, Gga2, Gldc, Gng3, Gng7,
Gpm6a, Gpr18, Gprc5d, Gsdme, Gucd1, Hip1r, Hsp90b1, Hspa13, Hvcn1, Id3, Ift57, Ighg1, Ildr1, Irf4, Irf8, Itm2c, Itpr1, Jchain, Jun, Kcng1, Kdm5c, Kdm5d, Klf6, Klhl14, Kmo,
Large1, Lhpp, Lztfl1, Manea, Moxd1, Ms4a1, Mtarc2, Mydgf, Mzb1, Napsa, Ngly1, Niban3, Nlrp2, Nt5e, Nxpe3, Opn3, Osbpl10, Otud1, P2rx5, Paox, Parm1, Pax5, Pdia4, Pkig, Plekha2,
Plekhf2, Plekhg1, Plpp5, Pmepa1, Pnoc, Pold4, Pou2af1, Ppm1k, Ppox, Prdm15, Prkce, Ptprk, Ptpro, Qrsl1, Rab30, Ralgps2, Rhpn2, Rngtt, Rp9, Rpn1, Rubcnl, Sav1, Sdk2, Sec24a, Sec62,
Sel1l3, Setbp1, Sgce, Slc2a5, Slc38a11, Slc6a16, Smim14, Snx22, Snx25, Snx29, Sp100, Sp140, Spats2, Spcs2, Spib, Sspn, Ssr1, St6gal1, Stag3, Stap1, Steap1, Sub1, Swap70, Sybu, Syt17,
Syvn1, Tcf3, Tcf4, Tead2, Tent5c, Tmem156, Tnfrsf13b, Tnfrsf13c, Tnfrsf17, Tram1, Tram2, Tspan13, Tspan3, Txndc11, Txndc15, Txndc5, Ube2g1, Ube2j1, Ufm1, Uvrag, Vav2, Vcpkmt, Vpreb3, Wnt10a, Zbtb32,
Zcchc7, Zdhhc23
